Organism: Homo sapiens
Source: DSigDB
Evidence: expression signature from Connectivity Map microarrays

Up in MCF7 cells (3):
- CYP1A1 (cytochrome P450 family 1 subfamily A member 1)
- CYP1B1 (cytochrome P450 family 1 subfamily B member 1)
- MAFF (MAF bZIP transcription factor F)

Down in PC3 cells (5):
APP, CLDN4, LYPD1, PTGFR, PTHLH

Up in PC3 cells (7):
- CXCL8 (C-X-C motif chemokine ligand 8)
- CXCL2 (C-X-C motif chemokine ligand 2)
- PADI4 (peptidyl arginine deiminase 4)
- BIRC3 (baculoviral IAP repeat containing 3)
- IL6 (interleukin 6)
- CXCL1 (C-X-C motif chemokine ligand 1)
- TNFAIP3 (TNF alpha induced protein 3)

Compound: boldine
